Set: CPC008 A549 6H-kuc104495 kuc104495n-10.0
Species: Homo sapiens
Database: Enrichr library LINCS L1000 Chem Pert
Set type: genes differentially expressed after treatment with a drug or compound
Resource: https://clue.io/

Up-regulated or higher (132):
- ALG8 (ALG8 alpha-1,3-glucosyltransferase)
- ATXN10 (ataxin 10)
- DLEC1 (DLEC1 cilia and flagella associated protein)
- TNFRSF11B (TNF receptor superfamily member 11b)
- CDH6 (cadherin 6)
- CNOT3 (CCR4-NOT transcription complex subunit 3)
- DPT (dermatopontin)
- ZSCAN2 (zinc finger and SCAN domain containing 2)
- DTX2 (deltex E3 ubiquitin ligase 2)
- NPAS2 (neuronal PAS domain protein 2)
- TG (thyroglobulin)
- C1orf56 (chromosome 1 open reading frame 56)
- PTMA (prothymosin alpha)
- AFF1 (ALF transcription elongation factor 1)
- CPSF7 (cleavage and polyadenylation specific factor 7)
- CIB2 (calcium and integrin binding family member 2)
- ATP6V0A1 (ATPase H+ transporting V0 subunit a1)
- COPZ1 (coat protein complex I subunit zeta 1)
- ZWILCH (zwilch kinetochore protein)
- ITGB4 (integrin subunit beta 4)
- IER3IP1 (immediate early response 3 interacting protein 1)
- CLCNKB (chloride voltage-gated channel Kb)
- ATXN2L (ataxin 2 like)
- PRR14 (proline rich 14)
- APOOL (apolipoprotein O like)
- XBP1 (X-box binding protein 1)
- ID3 (inhibitor of DNA binding 3)
- LEPR (leptin receptor)
- CAMK2B (calcium/calmodulin dependent protein kinase II beta)
- CDIP1 (cell death inducing p53 target 1)
- IGFALS (insulin like growth factor binding protein acid labile subunit)
- BCKDHB (branched chain keto acid dehydrogenase E1 subunit beta)
- ASS1 (argininosuccinate synthase 1)
- NR0B2 (nuclear receptor subfamily 0 group B member 2)
- NR3C1 (nuclear receptor subfamily 3 group C member 1)
- LILRB3 (leukocyte immunoglobulin like receptor B3)
- XK (X-linked Kx blood group antigen, Kell and VPS13A binding protein)
- ATP9A (ATPase phospholipid transporting 9A)
- E2F8 (E2F transcription factor 8)
- KRIT1 (KRIT1 ankyrin repeat containing)
- RENBP (renin binding protein)
- TGFB2 (transforming growth factor beta 2)
- MACO1 (macoilin 1)
- NR3C2 (nuclear receptor subfamily 3 group C member 2)
- CNOT8 (CCR4-NOT transcription complex subunit 8)
- IGF2R (insulin like growth factor 2 receptor)
- BCKDK (branched chain keto acid dehydrogenase kinase)
- CXCR5 (C-X-C motif chemokine receptor 5)
- ATP6V0E1 (ATPase H+ transporting V0 subunit e1)
- NFIB (nuclear factor I B)
- TM4SF1 (transmembrane 4 L six family member 1)
- KRT4 (keratin 4)
- AGER (advanced glycosylation end-product specific receptor)
- CYP51A1 (cytochrome P450 family 51 subfamily A member 1)
- PPIA (peptidylprolyl isomerase A)
- G3BP2 (G3BP stress granule assembly factor 2)
- PTPN22 (protein tyrosine phosphatase non-receptor type 22)
- KRT31 (keratin 31)
- RGS9 (regulator of G protein signaling 9)
- CD44 (CD44 molecule (IN blood group))
- IGHM (immunoglobulin heavy constant mu)
- NR4A3 (nuclear receptor subfamily 4 group A member 3)
- ATOSB (atos homolog B)
- ITPR1 (inositol 1,4,5-trisphosphate receptor type 1)
- ZBTB24 (zinc finger and BTB domain containing 24)
- HTR5A (5-hydroxytryptamine receptor 5A)
- COCH (cochlin)
- KIF1B (kinesin family member 1B)
- ZNF821 (zinc finger protein 821)
- COL4A3 (collagen type IV alpha 3 chain)
- PDIA5 (protein disulfide isomerase family A member 5)
- FBXL8 (F-box and leucine rich repeat protein 8)
- PRAMEF11 (PRAME family member 11)
- PHC1 (polyhomeotic homolog 1)
- ZNF355P (zinc finger protein 355, pseudogene)
- NPHP4 (nephrocystin 4)
- LASP1 (LIM and SH3 protein 1)
- NR0B1 (nuclear receptor subfamily 0 group B member 1)
- ZNF329 (zinc finger protein 329)
- ETF1 (eukaryotic translation termination factor 1)
- IL12A (interleukin 12A)
- ITGA2B (integrin subunit alpha 2b)
- TFDP2 (transcription factor Dp-2)
- NEU2 (neuraminidase 2)
- EPOR (erythropoietin receptor)
- CLCN4 (Cl-/H+ antiporter 4)
- PGM5 (phosphoglucomutase 5)
- CARMIL1 (capping protein regulator and myosin 1 linker 1)
- PPFIBP2 (PPFIB scaffold protein 2)
- ERG (ETS transcription factor ERG)
- PROM1 (prominin 1)
- KLHDC8A (kelch domain containing 8A)
- IL22RA1 (interleukin 22 receptor subunit alpha 1)
- FGF14 (fibroblast growth factor 14)
- IFI44L (interferon induced protein 44 like)
- SMARCD2 (SWI/SNF related BAF chromatin remodeling complex subunit D2)
- CADM4 (cell adhesion molecule 4)
- RASA1 (RAS p21 protein activator 1)
- TRPM3 (transient receptor potential cation channel subfamily M member 3)
- TMEM161A (transmembrane protein 161A)
- OPRPN (opiorphin prepropeptide)
- IDS (iduronate 2-sulfatase)
- KCNQ2 (potassium voltage-gated channel subfamily Q member 2)
- ID4 (inhibitor of DNA binding 4)
- NOS2 (nitric oxide synthase 2)
- IL16 (interleukin 16)
- PTPN21 (protein tyrosine phosphatase non-receptor type 21)
- ADAM17 (ADAM metallopeptidase domain 17)
- DYRK1B (dual specificity tyrosine phosphorylation regulated kinase 1B)
- AAK1 (AP2 associated kinase 1)
- DMWD (DM1 locus, WD repeat containing)
- FRMPD1 (FERM and PDZ domain containing 1)
- DOCK6 (dedicator of cytokinesis 6)
- PLEKHJ1 (pleckstrin homology domain containing J1)
- EID1 (EP300 interacting inhibitor of differentiation 1)
- LHCGR (luteinizing hormone/choriogonadotropin receptor)
- RNH1 (ribonuclease/angiogenin inhibitor 1)
- IQCC (IQ motif containing C)
- ADRA1A (adrenoceptor alpha 1A)
- IFT81 (intraflagellar transport 81)
- SYNRG (synergin gamma)
- ATP2A3 (ATPase sarcoplasmic/endoplasmic reticulum Ca2+ transporting 3)
- EPRS1 (glutamyl-prolyl-tRNA synthetase 1)
- FGFR3 (fibroblast growth factor receptor 3)
- CCDC91 (coiled-coil domain containing 91)
- TCF12 (transcription factor 12)
- IFNW1 (interferon omega 1)
- CTRB2 (chymotrypsinogen B2)
- ADGRV1 (adhesion G protein-coupled receptor V1)
- AP2B1 (adaptor related protein complex 2 subunit beta 1)
- GYG1 (glycogenin 1)
- SHTN1 (shootin 1)

Down-regulated or lower (196):
USP14 ARL4D CBFB DLEC1 ANO2 TASOR2 GATA3 PAXBP1 TMCO1 ARPP19 MAP2K5 FPR3 BCAN ELAC1 SPR DFFA CTRL STAT3 CCR2 APOBEC3G NNT HAS1 GHITM ADCY10 CSN3
HCFC2 SLC19A4P ERAP1 CROCC SDHB CYP4A11 CUL9 HRK OSGIN1 CRHR2 B3GALT1 DNM1 AQP4 KIF14 DDX4 ZSCAN12 AGL GP5 AMDHD2 LHX1 HSF1 PTK2B GCAT KHDC4 ZRSR2
RAC2 CLCN3 PSME2 CD84 AKAP13 NOSIP GOLGA2 PAN2 DDR1 AGPAT3 DNAJA3 RAB3GAP1 BBS9 EED ERGIC3 SQOR APOM EDNRB FLAD1 DKC1 ZNHIT1 ABLIM1 SORBS3 DPP6 FAM149A
DEPDC5 DHX34 EGFR GADD45A CALU HELZ HEMK1 ZNF84 ZPBP JADE2 ABCA1 COL9A2 CDKN1C SKIC2 CHIC2 AKT3 KLHL21 CLPTM1 LYRM1 ZP2 ABCC3 DMAC2L CCR9 EIF2S2 ARHGAP44
C3AR1 ZNF93 CALM1 CTDSPL ZSCAN16 CX3CR1 CDC25B ASMT AMACR FTCD ZYX BTG3 GDI2 HROB CHD3 COL9A1 ABCF1 DAP FLOT1 STAT5B PCM1 DAXX ASGR2 DNALI1 EXOC3
AGPAT4 CENPI GOSR2 BRD4 ACVR2B NR1I2 FUBP1 ANO1 CDC42BPA AOC4P ZNF839 HDGFL3 PWP1 EPHA3 ANXA5 CYP3A7 GYPA AQP8 INAVA PLSCR3 CASP3 PTPRK HFE CCT8 CGGBP1
CHI3L1 CSTF2T CEP135 ASMTL-AS1 CDHR1 LIPA ZNF586 HEG1 PSPH ANKRD10 SFN ANGPTL2 CCND3 CKB RHOV EML3 LPGAT1 PRPF31 ECD ACVRL1 CREBBP PSMA7 CCNT2 CCN2 BHLHE40
ARHGAP25 POLR1HASP ADAM22 CLN8 AHR SPEN NPC1 RPN1 CLK4 PHGDH FKBP4 ICAM3 PSMD2 C3 JMJD6 SH3BP5 WASHC5 PPP1R17 FDFT1 UTP25 APLP2
